# THNSL2

Organism: Homo sapiens
Source: CM4AI KOLF21J CRISPRi Gene Perturbation Atlas, Harmonizome

Up-regulated genes (250):
RPS23, SMPDL3B, RPS4X, MT1H, SH3TC1, THSD1, CCDC177, GREP1, EMP1, LIPF, CCL3L3, SUPT4H1, UEVLD, ITGB8, NIPAL4, MORN2, NASP, CRYAA, CTRB1, UTP11, RHAG, GTF3C2, TMEM217, RBM38, GGN,
SMCO3, MCIDAS, SGO1, EXD2, MIOX, ABCA4, WNT2, IL17REL, ZWILCH, ANXA8, WNT7A, IGLL1, CHRD, CDHR5, FGF4, GPR6, C18orf63, EOMES, GALR3, CRNKL1, SHISA7, EVPLL, CHSY1, APLF, ADAMTSL2,
SLC22A6, KLK12, CLEC5A, SMIM22, DNAJB13, CST11, DEFB109B, ACVRL1, PCDHGB2, DERPC, RBMX, TPTE, COX6A2, SLF2, CSNK2A2IP, LOC122455340, CCDC38, SMIM7, CITED1, CYSLTR1, MOS, NTRK2, RGS8, FAM180A, NR0B1,
FAM20B, CD5, MBOAT4, SUPT20HL1, C7orf57, PCDHA2, HLA-G, TSGA13, PRKAG2, AKR1C3, GPR151, NMD3, GALNT5, SST, CYP1A2, CCDC198, ERMN, ZNF574, GPS1, LRRC25, SPRR2A, KRT86, ARL13A, DHRS9, CHTOP,
MAB21L2, ATG9B, CPED1, NUTM2F, HLA-DQA2, OXGR1, TNFSF18, STMND1, TCL1B, SCG2, C1orf87, DRD1, NTRK1, FAM177B, C8orf48, PTMA, SERPINB6, PCDHA13, ELP4, CLINT1, B3GALT6, PHOX2A, COL22A1, SLC39A12, OSBPL8,
ALS2CL, GCM2, GRAMD1B, ZNF705D, SLC12A3, NTF4, TREX2, IL1R2, TMEM229A, TNNI1, UMODL1, KCNQ5, SMIM40, TEKT1, C5orf52, ASCL2, UGT2B7, WDR93, PLP2, ITGAL, CCDC154, SRP14, PRSS54, CHRFAM7A, CLEC4C,
ZSCAN4, TMEM212, HNRNPUL1, TCERG1L, TACR2, SATL1, PTGES3, CLDN19, BPI, CCDC166, SFRP1, EBF3, CD24, EPOP, TRPV5, DMTN, DNAI7, SERPINA3, EEF1A1, OR2L2, ZNF660-ZNF197, S100A10, RGS9BP, OAS3, UBE2B,
BTN1A1, PF4V1, NANOS2, TCF7L1, IFNE, PPP1R7, PPBP, PAGE4, HBA2, CTSV, SPATS1, GPATCH8, ATP2B3, USH1G, CD302, APOL1, LRRC72, LY6K, PRPF6, HMX3, DDX43, EML6, ADIPOQ, SNTG2, OTOS,
ASB5, MT3, OR1D2, H2BC1, ERICH6B, TTC36, RPS27L, HLA-DOB, OR6F1, CER1, PKP4, GBA3, CCDC8, KLF2, SLC6A13, HAUS8, FOSB, BTNL2, VAV3, LOC124900192, FOXR1, GPR35, MUSTN1, CIRSR, TARS1,
CD79A, TRADD, GID8, DMRTB1, JAK3, TSSK4, CXorf58, THBD, PITX2, WFDC6, APOL6, TMEM67, GPR12, NLRP6, CHRNG, FLII, MAMLD1, NSUN4, APPL2, SCNN1D, CXorf66, CIMIP4, LRRC52, RSAD2, GABRR1
